# AA-67-FZ57_1uM

Organism: Homo sapiens
Source: Harmonizome dataset NIBR DRUG-seq U2OS MoA Box Gene Expression Profiles
Set type: drug perturbation
Association: gene-drug perturbation associations by differential expression of gene following drug perturbation
Measurement: gene expression by RNA-seq

Dose=1uM, Isothiourea-1a, HIV Attachment Inhibitors;Chemokine CXCR4 (SDF-1 Receptor) Antagonists targeting CXCR4 (Novartis, 11176403)

Increased expression (1):
RPL35

Link: https://pubchem.ncbi.nlm.nih.gov/compound/11176403
